Organism: Homo sapiens
Source: Harmonizome dataset LINCS L1000 CMAP CRISPR Knockout Consensus Signatures
Set type: gene perturbation
Association: gene-gene associations by differential expression of gene A following perturbation of gene B
Measurement: gene expression by L1000 assay

Increased expression (250):
AKR1B10, LTF, S100A9, CYP1B1, BMP4, DKK1, NIBAN1, GCLM, S100P, HSPA1A, IKBKE, ALDH1A3, S100A8, ACSL1, SERPINB5, PMM2, MLLT11, LCN2, AKR1C1, GPRC5A, KRT15, BAG3, PLK1, NQO1, TACSTD2,
MGP, PDZK1IP1, ARHGDIB, AKR1C2, SRGN, CD44, ABCC1, SERPINA1, CTSG, CTSH, AKAP12, SLC7A11, LYZ, CFI, SPOCK1, HSPH1, HOPX, C7, ALDH3A1, NID1, C1S, RAB5IF, C1R, UGDH, DNAJB6,
CHI3L2, TXNRD1, CXCL8, CLEC2B, FGG, GCLC, KRT81, AQP3, ZEB1, HS2ST1, ME1, MYBPC1, CD74, HMGCS1, DDX10, STOM, EFEMP1, ASPH, HSPE1, G0S2, NUSAP1, DNAJA3, AKR1C3, TALDO1, CNTN1,
ZNF281, ANXA1, ADM, SLPI, TNFSF10, TUBA4A, VWF, ATP1A1, INAVA, SOAT1, TM4SF1, CNOT4, KCTD12, ORM1, MMP7, RTN2, ABLIM1, SCGB2A2, PDZD8, ZFPM2, DLK1, PLOD2, ACSL4, NELL2, ALOX5AP,
ENC1, CD93, TGFBR3, DDX21, NOP16, JPT1, FABP4, GBP1, MICB, TBC1D8, RBM26, SLC12A8, HBEGF, CEACAM1, KCTD9, TMEM165, UCHL1, KYNU, RPS4Y1, PSMD11, DDR2, DRAM1, SRC, ITGAV, AKAP8,
AMPH, RGS2, CD99, GOLM1, GUCY2C, SRPX, STAM, FXYD5, WIF1, CCDC86, SPARCL1, TLCD3A, SERPINB2, RGCC, GTPBP4, GSDME, PIR, PMP22, IGHMBP2, C3, RAPSN, SLC3A2, CKAP4, FN1, CXCR4,
DBN1, SERPINB9, SFRP1, TRIM16, LAMB3, DNAJA1, PFKFB3, DCHS1, CSTA, CORO1A, CCNA1, MTUS1, ADAT1, RRM2, CYP4F3, ATF3, SUSD5, PHLDA1, TPX2, NKX3-1, KRT23, CCNA2, PDP1, GRK5, CALML5,
FHOD3, USP7, FSCN1, STAT3, MEIS2, EIF3J, MSX1, TNFAIP8, SQLE, KPNA3, CCL20, CNOT6, SLC4A7, LRP4, MRPL9, KPNB1, MBD2, GIMAP6, PTPRM, ETS1, LMO2, LAPTM4B, UBAP2, S100A11, CACYBP,
FNDC3B, DCN, HMGA1, GIMAP4, SHCBP1, FOSB, PELI1, SLC25A32, GPATCH8, NUP58, PRAME, TGFB1, DOCK9, MPZL2, RRM1, ARHGEF3, PLTP, CD55, LTB, TBC1D4, PLAA, MSMO1, ATAD2, PSME3, PALMD,
SRPK1, EMP1, MGLL, CALML3, GCNT3, S100A7, MYO1C, NINJ1, CREB3L2, TFPI, CAMP, ABHD6, ELF1, LCP1, IL15RA, LPAR6, G6PD, RSL1D1, GABRP, GPX3, PMAIP1, SERPINH1, PDGFC, NUDT4, TRIM14

Decreased expression (248):
MAP7, CDH1, BANK1, PAN2, TFF1, BHLHE41, KRT19, GPNMB, FIS1, TSPAN13, ASS1, UBR7, ADIRF, TXNIP, KRT8, EMX2, ZSCAN18, GSTZ1, TMT1A, SLC27A3, SERPINI1, ZDHHC11, DNAJC12, TIMM17B, CD9,
ICA1, SH3GLB2, CPB1, DMAC2L, WDTC1, ALDH6A1, HSD17B8, TUBB2B, MAN1A1, MAGEA3, ZDHHC4, MYB, TRIB2, GSDMB, CRIP1, ST6GALNAC2, SPATA20, BTBD3, ENPP2, TMEM260, PDK4, FKBP11, CREBL2, GAS1, ASCL1,
IRX5, AGR2, AKR7A2, SGPP1, COL11A1, NEK9, MUC2, PFKL, GSN, ACTR10, ENPP1, CCNG2, PCCA, HMGB3, BTK, TMEM106C, FKBP3, SERPINB6, PAEP, SEMA5A, PEG10, SIX1, SPINK4, MNAT1, TMEM230,
MYO1D, RPA3, SYNE3, DALRD3, BBOF1, PON2, ST3GAL5, ADAM10, TM7SF2, NPC2, NME3, ALDH5A1, PXMP2, HMGN3, POLG2, ACYP1, ERBB2, RUBCNL, RRAGA, GAS6, POLE2, EFHC1, ITM2C, CYFIP2, BLNK,
NBPF10, EFCAB11, NPRL2, KCNN2, MMP3, APOLD1, P4HTM, MYO5C, SPINT2, FOXG1, RABAC1, CHMP4A, IMPDH2, TSPAN12, ACKR3, BCAT2, TCF4, LILRA4, ARPC1A, MLPH, CDK5RAP3, ZNF226, PLGRKT, GUCY1A1, REG3A,
ADAM28, CPVL, PAAF1, DDAH1, SEMA4C, BCHE, MBL2, STX8, LDOC1, MOK, CHCHD7, PLA2G2A, TKTL1, DNAAF2, KRT18, COMP, HSPA2, LAMA5, RIPOR2, EPCAM, GALC, TNS3, SERPINF1, SIPA1L1, AK1,
DAZAP2, P2RY14, ASXL2, TCL1A, CTBP2, CDR1, REG1A, NDUFB1, WDR45, HMGCL, COG7, POLR2J2, EIF2B2, ADAMTS1, RNPS1, ERH, ZNF91, DACH1, CPA3, DEPTOR, LETMD1, CLDN3, GOLGA8H, PAIP2B, GZMB,
GPD1L, CYBA, IRF4, LLGL2, ERLIN2, CTSK, H2AJ, NEAT1, DKFZP586I1420, COG5, FCGRT, VTI1B, B9D1, REPIN1, FAM13A, CHKB, GSE1, CHN2, GREM1, DHRS2, NSUN5P1, SKAP2, MACIR, MLH3, PHYH,
HCRT, CPE, XIC, MAGED1, MYCL, GTF2I, LGALS3, S100A4, SYNRG, ACTB, UGT2B15, KIF1A, TWIST1, MAGED2, ZNF331, LXN, OPN3, HSBP1, BEX1, ACAA2, TST, DNALI1, ZNF410, BUD31, IRS2,
GPX1, MAGI2, ITPK1, ZMIZ1, LMBRD1, AMZ2, PSME1, QPCT, BMP7, HOXC10, SESN1, PCDH9, TRIP6, PFDN5, CEBPA, ENPP4, DUSP3, SLC38A2, COPS6, DLST, EHF, SURF1, IFT122

Gene set: NEDD8
neural precursor cell expressed, developmentally down-regulated 8.  (NCBI Entrez Gene Database, 4738)
Link: https://ncbi.nlm.nih.gov/gene/4738
